Major Determinant Mitotic Fate GSE68219 1
Homo sapiens, Enrichr library RNAseq Automatic GEO Signatures Human

Study: GSE68219
Set type: genes differentially expressed between conditions of a GEO RNA-seq study

Up-regulated or higher (250):
ABCA7, ABHD4, ABTB3, ACCS, ACHE, ACP5, ACSS2, ADAMTS13, ADAMTSL1, ADGRB2, AGRN, AHNAK2, ALDH4A1, ALS2CL, AMOTL2, ANKRD13A, ANO8, ANXA6, AOX1, APH1B, APLP1, ARAP1, ARHGAP27, ARHGEF17, ARHGEF40,
ARSD, ASAH1, ATG16L2, ATG2A, ATOSB, ATP13A2, ATP1B1, B3GNT9, BBS2, BCAR3, BCL10, BCL2L1, BCL6, BMF, BNIP3L, C1orf21, CABLES2, CACNB3, CALCOCO1, CAMK2D, CAPN5, CAV1, CAV2, CAVIN1, CCDC69,
CCDC71L, CCN2, CCNG2, CCNJL, CD24, CD9, CD99L2, CLIP2, CLSTN3, CNTNAP1, CORO2B, CPQ, CPZ, CTSB, CYLD, CYP2U1, DDAH2, DGKA, DISP2, DNAJB5, DNASE1L1, DUSP5, ECM1, EEIG1, EHD1,
EHD2, EMP1, EPS8L2, EVI5L, EXT1, FAM131B, FBLN5, FICD, FILIP1L, FLCN, FLII, FNDC4, FURIN, FYN, GALNT12, GBP2, GBP3, GDPD5, GLIPR1, GM2A, GNB5, GPR137B, GRN, GSN, H6PD,
HBEGF, HBP1, HID1, HS1BP3, HSD17B14, IFIT3, IFT27, IRF2BP2, ITGA3, ITGA5, ITGA7, ITGAX, ITGB5, ITM2B, KCNN4, KIAA0319L, KLF2, KLHL22, KREMEN1, LAMB2, LAMC2, LDHD, LIMK1, LMF1, LPIN3,
LRP10, MAGED1, MAGED2, MAN2B1, MAN2B2, MAP1LC3C, MEAK7, MEGF6, MEGF8, MEIS3, MFGE8, MGLL, MICALL1, MIEF2, MMP14, MROH1, MTHFR, MTMR11, MVP, MXRA8, MYADM, MYEOV, MYO7B, MYOF, NATD1,
NDRG1, NFIL3, NGEF, NHSL3, NIBAN2, NRBP2, NRP1, OPRL1, OPTN, OSBPL5, PARP10, PARP3, PBX3, PBXIP1, PCDH1, PI4K2A, PIP5KL1, PLAU, PLCXD1, PLEKHM1, PLEKHM1P1, PLIN3, PLXNB3, PPP2R5B, PRKAG2,
PRSS23, PSAP, PSD4, PTK6, PTK7, RARG, RBMS2, RETSAT, RGMB, RHBDF1, RHOF, RIMS3, RP5-1187M17.10, RRAGC, RUSC2, S100A10, SCARF1, SDC3, SDCBP, SELENOT, SEMA4F, SEMA6B, SERPINB1, SERPINB9, SERPINE1,
SEZ6L2, SFXN3, SH3BGRL, SHC2, SIDT2, SLC2A3, SLC31A2, SLC44A2, SLC46A3, SLCO1B3, SMIM14, SMPD1, SNN, SNPH, SOCS3, SPATA20, SPOCD1, STAT2, STK17A, STX3, SUSD1, SYNC, TBC1D2, TES, TFPI,
TGFB1I1, TGM2, TINF2, TMEM229B, TMEM44, TMEM86A, TNFAIP1, TNFRSF10D, TOM1L2, TOX2, TP53I11, TP53INP1, TPM1, TPP1, TRPM4, TUBA1A, UNC5A, VWA5A, WIPI1, YPEL5, ZCCHC24, ZER1, ZFYVE1, ZNF362, ZSWIM8

Down-regulated or lower (250):
AADAT, ABCE1, ABCF2, ADAT2, ADGRA3, AEN, AIRIM, AK2, AKAP1, ALDH1B1, ARRDC4, AURKA, B4GALNT3, BMS1, BRIX1, BZW2, CA12, CAMKK2, CCDC190, CCDC86, CCNB1, CCT5, CCT6A, CDR2, CEBPZ,
CHAC2, CHORDC1, CHRNA5, CLUH, COA7, CSE1L, CSNK2A1, DBF4, DCAF13, DDX10, DDX18, DDX20, DFFA, DHX34, DHX37, DKC1, DLEU1, DNAAF2, DNAJA3, DNAJB6, DNAJC2, DNTTIP2, DPH2, EARS2, EGR1,
EIF1AX, EIF2S1, EIF2S3, EIF3B, EIF3C, EIF3J, ESRP2, ETF1, ETS2, EXOSC2, FAM81A, FASTKD5, FERMT1, GART, GCFC2, GEMIN5, GFOD1, GLB1L2, GNL3, GNPNAT1, GPI, GPR63, GRSF1, GSPT1, GSR,
GTF2H2, HDAC2, HMGB1, HNRNPA2B1, HNRNPU, HSP90AA1, HSP90AB1, HSPA4, HSPD1, HSPE1P3, ILF3, INTS10, INTS13, IPO4, IRX2, ISCA1, ISG20L2, ISOC1, KCNK5, KCTD12, KDM1A, KLHL18, KNSTRN, LARS1, LDHA,
LEF1, LETM1, LPCAT1, LRRC59, LSG1, LTV1, LYAR, MAD2L1, MAK16, MEST, METAP1, METAP2, MEX3A, MPHOSPH10, MRPL3, MRPL30, MRPS30, MTHFD1L, MTHFD2, MTPAP, MYBBP1A, MYO19, NAA50, NAF1, NAT10,
NIFK, NIP7, NLE1, NOL10, NOL11, NOL6, NOL8, NOLC1, NOP14, NOP2, NOP56, NOP58, NPM1, NRARP, NSUN2, NT5C3A, NUCLEOLIN, OXCT1, OXNAD1, PA2G4, PAICS, PARP1, PDCD11, PFAS, PFKM,
PIGW, PLD6, PLK1, PNN, PNO1, PNPT1, PODXL2, POLR1B, POLR1E, POLR1G, POLR3G, POP1, PPID, PPRC1, PRMT1, PRMT3, PRMT5, PRPF4, PRPS1, PRPS2, PSMG1, PTGES3, PUM3, PUS7, PWP1,
QSOX2, RABGGTB, RBM28, RCC1, RCL1, RDH10, RGS16, RIOK1, RPF2, RRP12, RSL1D1, RUMY2, RUVBL1, SAFB, SAFB2, SAPCD2, SCARB1, SCD, SCO1, SEH1L, SERBP1, SET, SFPQ, SHQ1, SINHCAF,
SKA3, SLC16A1, SLC17A9, SLC18B1, SLC25A19, SLC25A32, SLC27A2, SLC5A6, SLC7A5, SLCO4A1, SLCO5A1, SORD, SOWAHC, SRSF1, SSRP1, ST6GAL1, SUPV3L1, TAF4B, TCOF1, TCP1, TEX10, TFAM, TFAP4, TFB2M, THAP12,
TIMCC, TMEM64, TMEM97, TRIP13, TRMT11, TSEN2, TSR1, TTLL12, TWNK, UCHL5, UCK2, UMPS, UTP23, UTP4, VEGFA, WDR12, WDR3, WDR43, WDR75, XPO5, ZC3H18, ZCCHC7, ZFP36L2, ZNF556, ZNF587B
